Organism: Homo sapiens
Source: Harmonizome dataset LINCS L1000 CMAP CRISPR Knockout Consensus Signatures
Set type: gene perturbation
Association: gene-gene associations by differential expression of gene A following perturbation of gene B
Measurement: gene expression by L1000 assay

Increased expression (250):
MT1X, MT1E, CXCL8, NPTX2, GOLGA8A, VCAM1, ZMYM2, SPOCK1, DDX42, AREG, MT1H, S100P, CPE, NAT1, HSPA1A, TXNDC9, TNC, CPS1, G0S2, ASS1, SERPINE2, ETFB, COG2, CD200, MT1HL1,
GPI, GPNMB, RTL8C, DLD, ASNS, PPP2R3C, GLA, KRT18, CHI3L1, PDLIM4, PLIN2, ZNF91, PEG10, SKIC8, TNFRSF21, MT1F, RPS4Y1, CXCL2, TFPI2, MT1G, SLC38A1, SLCO4A1, LYZ, GPRASP1, BMP2,
PLOD2, SPON1, WTAP, ARMCX2, CTSB, AKR1B10, ENOPH1, AMDHD2, ACOT9, SLC30A1, ACAA2, CRIP2, TM4SF1, EIF5A, SUCLA2, CNDP2, CGA, TIMM9, POLR2D, TFF1, SAT1, DSTN, ADGRE5, IDH3A, AMIGO2,
IGSF1, EGR3, CXCL1, SPON2, LDOC1, FOXO1, FABP5, RPS6KA1, MT2A, SCRG1, PRPF4, GARS1, FAM13A, DIO2, CDS2, SIGLEC15, SPRR1A, VAMP1, CEP57, LOXL2, SUPV3L1, CFD, CXCL13, KRT17, DNAJA3,
LST1, SERPINB5, SCD5, DCUN1D4, SULT1A1, ARG1, PON2, TNKS2, AGT, ATP5F1D, NMU, RHOB, ACD, KRT14, PLK2, PCNA, EEF1A2, TPM2, DNAJA2, CXCL5, REG3A, NETO2, ABCA2, MCAM, ACADVL,
CTSG, TBL1X, LSM5, MICU2, CD36, GRAMD2B, MAOB, NDUFV2, KRT1, EPS8L2, HHEX, MTA1, CCL18, CXCR4, PILRB, FUCA1, HMOX1, SGCE, PPP1R16B, HSPH1, CRIP1, KDM5D, CAPZA2, PGGHG, KRT8,
CTSH, SIRT3, COPS2, RARRES2, TG, MDK, GJA1, ZNF544, SLC16A6, COL18A1, LAGE3, SFXN1, COX7A1, RPS27L, H1-0, GATM, DUOX2, PSMF1, BEX4, HIGD1A, SCG5, PPL, MPRIP, CHAC1, ACKR3,
SULT1A2, KRT13, ARMCX6, CCNI, PHF11, TRIP6, TUBB6, MBOAT7, SST, MET, BHMT2, ECM1, SPRR3, TIAM1, IL3RA, SQSTM1, PDCD4, DUSP5, ASMTL, DSG2, F5, PLPP1, SEC24A, CDA, SLC7A11,
SPRR2B, SERPINB9, JCHAIN, TTR, COPS7A, PPARG, MAPK13, SRPK2, BET1, TIMP2, RCHY1, SLC7A5, HSPA9, UPP1, TES, TNFSF9, PANK2, ISG20, FGFR1, IL32, DSE, HMG20B, GAMT, MAPK6, GOLT1B,
P4HA2, NNMT, LGALS3BP, AMPH, MED4, PLA2G4A, CLDN10, NPEPL1, KLHL2, MLF2, AVPI1, RHOF, EGR1, USP48, PERP, ATOX1, CRISPLD2, CSGALNACT1, CRNN, PUF60, ARHGEF4, CD37, CAND1, HBP1, GPX4

Decreased expression (248):
CYP4B1, RARRES1, SCGB2A1, WT1, ITGA4, FXYD3, FABP7, NRN1, IARS2, CTTN, ZNF395, CEACAM6, MECOM, LAMP3, CDC42EP3, TARBP1, WLS, PTGER4, BCHE, FZD7, MNAT1, AUTS2, LYN, CYP1B1, DHCR24,
TPSAB1, NEDD9, TRIB2, PIP, DPYD, KRT19, SCGB1A1, MGP, PGC, PTPRN2, PBX3, PLAAT4, LTBP1, GBP1, AGAP1, SFTPD, CACNA2D2, FJX1, VLDLR, CCNF, SLIT2, MEIS2, COCH, SH3YL1, SLC5A6,
CSTA, SLC7A7, TBX2, GPC3, SFTPC, ALCAM, SLC39A8, PCDH9, THAP12, MEIS1, TNFSF4, CD1E, GATA3, SCGB1D2, WFDC2, TSPAN13, AGTR1, SMARCA2, PDGFC, SOX11, MOXD1, CASP10, XIC, CNN3, KRT23,
TGFBR3, NIBAN1, TTC28, SEMA3C, INPP5A, FBLN5, ROBO1, CHI3L2, GATA2, FAR2, CYP2B6, SFTPA2, GRB7, CD14, FOLR1, TCF21, SFRP4, GATA6, SYNE1, ABCA3, PDZD2, PSAT1, IFT57, ENC1, OAS3,
ABCC4, PRAME, NDNF, STK10, LAPTM4B, FCGBP, TAOK3, EGFL6, LMO2, GAPDH, CES1, CST1, LIMCH1, AHR, FAM171A1, PRSS12, MACF1, STK26, SMAD6, TNFSF10, BRD2, PLS1, ADGRG2, NRGN, CEP15,
CNR1, STC2, CLEC2B, GNAQ, LRRC15, TCF12, DKK1, DERA, DNAJB6, MYLIP, CCNB2, NLGN4X, CLIP2, BICD1, ABLIM1, ADAT1, TMEM45A, TSPAN8, SELENOP, C7, DYNLL1, MARCO, IFI44, CSRP3, SLCO1B3,
ADAM28, SPR, ATP2A2, NFASC, ETV1, RFC2, HSD17B12, NPR3, CNPY3, UCHL1, DKK2, TSPAN7, IRS2, ANXA3, PELI1, SERPINA3, RBMS1, GMDS, RAPSN, ADH1B, SGMS1, SIPA1L1, SAMD4A, PKP2, ADCY7,
AGR2, ANK2, VPS37B, DHTKD1, ADAM10, HSD17B11, SPRED2, AP1S2, SERPINA6, ARHGEF6, IRF1, ADGRL2, PITX3, MFAP4, E2F2, LPCAT1, PAK1, MMP7, RERE, AKR1C3, NCKAP1L, KIF14, LMCD1, TMC5, COL4A6,
STT3A, MAB21L1, EPCAM, ARNT2, ADD3, ADRB2, LDLRAP1, LBH, BCL11A, CORO2B, KCTD12, RCAN2, MSLN, SCGB2A2, SNX11, KLF4, HDHD5, LMNB2, BCAT1, SPRY2, ATP11B, ATP5IF1, HOMER3, DUSP4, APLP2,
CLEC3B, TMT1A, SERPINA5, AHCYL2, CLDN1, SYT1, SERPINA1, CCND2, PCSK5, KLK5, SFTPB, OSR2, B4GALT5, CPB1, FGFR2, PTGIS, PTPRK, DCN, CCNA1, KYNU, DZIP1, VAV3, LGR5

Gene list: TRPC6
transient receptor potential cation channel, subfamily C, member 6. The protein encoded by this gene forms a receptor-activated calcium channel in the cell membrane. The channel is activated by diacylglycerol and is thought to be under the control of a phosphatidylinositol second messenger system. Activation of this channel occurs independently of protein kinase C and is not triggered by low levels of intracellular calcium. Defects in this gene are a cause of focal segmental glomerulosclerosis 2 (FSGS2). [provided by RefSeq, Mar 2009] (NCBI Entrez Gene Database, 7225)
Link: https://ncbi.nlm.nih.gov/gene/7225
